# JAK3 CPC002 VCAP 6H:BRD-K95676198-001-02-6:10

Organism: Homo sapiens
Source: KEA3, L1000FWD kinase drug targets library
Content: genes that change under drugs that target the kinase (L1000)

Genes (474):
ABCA8, ABCB1, ABCC4, ABCG1, ACACB, ACAT1, ACKR1, ACP3, ACSL3, ACTN1, ACTR2, ADD3, ADGRG6, AK4, AKR1C1, AKR1C2, AKR1C3, AKT3, ALDH1A1, ALDH1A2, AMMECR1, ANKRD12, ANO1, ANXA10, ANXA5,
AOC1, APOD, APP, AQP3, ARL4C, ARMCX1, ARMCX3, ARMCX6, ASPH, ASRGL1, ASS1, ATMIN, ATP2A3, ATP6V0A4, ATP6V1D, ATXN1, BAG3, BCL6, BEX1, BPHL, BTG1, BTK, C2CD5, CA12, CADM1,
CADPS2, CALML3, CAT, CAV1, CBR3, CBX6, CCL19, CCNA1, CCND2, CD163, CD177, CD24, CD320, CD44, CD59, CD82, CDC42, CDH1, CDH17, CDH2, CDHR1, CDK19, CDK6, CDR2L, CEACAM6,
CEACAM7, CELF2, CEMIP, CFB, CHGB, CHI3L1, CHL1, CHODL, CHP1, CHRDL1, CIAPIN1, CLC, CLCA2, CLDN15, CLDN18, CLDN3, CLIC5, CLINT1, CNN3, CNTNAP2, COCH, COL14A1, COL15A1, COXFA4L2, CP,
CPA3, CPM, CPVL, CRISP3, CSF1, CSGALNACT1, CSTA, CTBP2, CXCL10, CXCL11, CXCL8, CYB5R3, CYP26B1, DACH1, DAPK1, DAZAP2, DBI, DCN, DCT, DDX3X, DDX3Y, DEGS1, DEPTOR, DLX2, DNM1L,
DNMT3B, DPT, DPYSL3, DSP, DUOX2, DZIP3, ECHDC2, ECHS1, EIF1AY, EIF4B, ELL2, EPB41L4B, EPHB2, ETNK1, F13A1, F5, FABP1, FABP4, FABP6, FABP7, FAM171A1, FBN1, FCGR2A, FCGR2C, FECH,
FGFR1, FHL1, FLT1, FN1, FOXN3, FST, FTH1, FTO, GABRP, GALNT3, GAS1, GAS6, GATA3, GATA6, GCLC, GCNT3, GGH, GHITM, GLS, GMPR, GNAS, GOT1, GPA33, GPX2, GRB14,
GSTA1, GTPBP8, GUCY1A1, HACD1, HBB, HIPK1, HLA-DPA1, HMOX1, HNRNPD, HNRNPDL, HOOK2, HOPX, HOXD1, HSDL2, HSPA1A, IARS2, ID1, ID3, ID4, IDS, IFI27, IFI44L, IFI6, IFIT1, IGFBP2,
IGFBP3, IKZF1, IL6ST, INSIG2, IPO13, IQGAP2, IRS1, ITGAE, ITM2A, ITM2C, ITPR1, IVNS1ABP, KCNMA1, KDM4B, KIAA0753, KLF2, KLK2, KLK3, KLK6, KMO, KRT10, KRT13, KRT14, KRT15, KRT19,
KRT4, KRT6B, KRT7, KRT81, KYNU, LAMP2, LAPTM4A, LAPTM4B, LAPTM5, LCN2, LDB2, LEF1, LEFTY2, LGALS3, LGALS3BP, LIF, LRP2, LRRC19, LSM5, LTBP1, LUM, LXN, LY6D, LY96, LYPD1,
LYPD3, LYZ, MAGEA3, MAGEA6, MAN1C1, MAN2A1, MAP4K4, MAPKAPK3, MARCKS, ME1, MECOM, MGP, MMP11, MMP24, MS4A12, MSLN, MSMB, MT1X, MTCL1, MUC1, MUC4, MUC5AC, MX1, MXI1, MYO6,
NAMPT, NANOG, NAP1L2, NBL1, NEFH, NES, NFATC3, NIBAN1, NID2, NME4, NNMT, NOX1, NPRL2, NPY1R, NQO1, NT5DC2, NT5E, NVL, OASL, OLFML2B, OTULINL, OXCT1, PAEP, PAN2, PAPSS2,
PBX1, PCCA, PCDH9, PCK1, PCOLCE2, PDE4DIP, PDE9A, PECAM1, PEG3, PGGHG, PHF20, PHLDA2, PIK3IP1, PIK3R1, PIN1, PIP, PKIA, PLA2G2A, PLK1, PLN, PLPP1, PLXNC1, PMP22, PNMA1, PODXL,
POPDC3, POU2AF1, POU5F1B, POU5F1P3, PPL, PPP1R3C, PRKCH, PRPSAP1, PRR7, PSMD5, PTGER2, PTGS2, PTPRD, PTPRO, PTX3, QPCT, RAP2C, RBKS, RCBTB2, RECQL, REEP1, RELB, RGS1, RGS13, RGS5,
RHOBTB3, RNH1, RPA3, RPL36, RPL38, RPS11, RPS26, RRAGD, RUBCNL, RUNX1T1, RUNX3, S100A8, S100A9, SALL2, SATB2, SCD, SCG2, SCGB2A1, SCNN1A, SCO2, SDC1, SEC14L1, SEC22B, SELENOP, SEPHS1,
SEPTIN10, SEPTIN9, SERBP1, SERHL2, SERPINA3, SERPINB2, SERPINB5, SERPINI1, SETBP1, SHB, SLC12A7, SLC14A1, SLC16A1, SLC16A2, SLC25A14, SLC25A16, SLC26A2, SLC26A3, SLC6A8, SLC7A11, SMAD6, SMOX, SMYD3, SNRPF, SORD,
SOSTDC1, SP140L, SPARCL1, SPATS2L, SPOCK2, SPON1, SPOP, SPRR1A, SPRR1B, SPRR2B, SPRR3, SST, STARD13, STC1, STEAP1, STK26, SULT1C2, TAGLN2, TBC1D31, TBCE, TCN1, TDP2, TERF1, TFAP2C, TFF1,
TFF2, TGFBI, THAP11, THBS1, TIMM9, TIMP3, TLE1, TM4SF20, TM4SF4, TMEM100, TMEM41B, TMEM45A, TMT1A, TNC, TNFAIP2, TNFAIP8, TNFRSF1B, TNFSF10, TNNT1, TP63, TPSAB1, TPSB2, TRAF5, TRIM22, TSC22D1,
TUBA1A, TXNDC9, TXNIP, TXNRD1, UBXN4, UCHL1, UGCG, UGDH, UGT2B17, USP13, VIM, VNN1, VPS13C, VPS28, WARS1, WASHC4, WT1, XAF1, XIST, ZDHHC11, ZDHHC6, ZNF189, ZNF410, ZNF652
